Organism: Mus musculus (genes given as human orthologs)
Source: Harmonizome dataset GEO Signatures of Differentially Expressed Genes for Gene Perturbations
Set type: gene perturbation
Association: gene-gene associations by differential expression of gene A following perturbation of gene B
Measurement: gene expression by microarray

Increased expression (217):
ROR1, DMAP1, LYL1, FUT9, CCNB1, ABCG1, DDT, CDH8, MOCOS, NDUFS6, SLFN13, UHRF1, SCAMP3, CDC26, BARD1, DMRTB1, SOCS5, DNA2, NIBAN1, ROBO1, SLC14A2, TFB2M, DNAJC9, HSD17B4, ARRDC4,
CYC1, LPAR3, RGL3, CDC6, WRAP73, TXK, NXPH1, WDR31, ZNF574, FANCM, HNRNPH2, DTL, HSD17B1, MYO19, LHX5, ALDH4A1, LRRC20, DONSON, ZC3H12A, ZNF616, SLC25A25, SOX2, UBE2M, SGO1, ST6GALNAC3,
ADH1C, WDR86, KAZN, MCOLN1, ADRB1, DLG4, WIPI2, HTATSF1, PIP4K2C, LOC100129361, ORMDL1, ATG16L1, STK31, MCM5, RAD51, GINS1, HMBS, SLC10A2, APOF, CDCA7, DTNBP1, PAPOLG, MEOX2, CPLX2, CEP152,
EBNA1BP2, WDR62, SYNPO, ID3, GPRC5D, TESK2, GFI1, CHL1, POLR2G, GHITM, SLC29A1, KL, SOX9, GLDC, MRTFB, PXK, NT5C3B, GABRG2, ZMIZ1, USP26, VPS16, MYOT, VAX1, PRKRIP1, FST,
PAIP2B, CDC25C, CHMP3, HNRNPK, TCEAL8, GNE, ESRRB, RPS5, WIF1, CBLN1, THBS3, CLEC4F, NCK1, TACSTD2, BAMBI, TRMT112, SRP68, ILDR1, SEMA6C, PSMD8, TCF25, ATMIN, PIGQ, MMP13, ARHGAP5,
GAB1, CDH1, BABAM1, NPY, PLXDC2, TMOD2, NADK, CPOX, C8G, MS4A10, PPP1R17, TYSND1, ASTN1, INTS1, RRM2, FBXO21, HAO2, DENND1A, EZR, SYNPR, B3GNT9, LRP4, ASPSCR1, DDX49, KCNK4,
HASPIN, SLC9A1, CHRNB3, SRD5A2, EDF1, CLIC4, LPAR2, KANK2, COL1A1, UBE2Z, USP24, POLE, CCNF, PLA2G10, ASB17, ATP10A, CAPZA2, SEMA3E, CTSK, HSPE1, MAD1L1, RPA2, ST6GALNAC2, TNFRSF11B, PASK,
DMBX1, APC, INSL6, BRCA1, CTSA, VPS72, PRDX4, RCAN1, MCM4, SCN1A, ARG2, HNF1A, KRTAP13-1, COG2, TBX18, ZNF704, IL1RAP, RRP9, GTF2B, RAB7B, MRFAP1, DCT, HEMGN, RPL8, FOXC1,
ZNF292, ITGBL1, F2R, SFN, ID2, TRIP13, TCF21, CTSC, TTC33, DLX1, ATAD3A, PAG1, DGKE, CCL11, KCNA5, ACER1, RNF138

Decreased expression (265):
ABHD14B, ACE, ACHE, ACTN4, ADAM23, ADAMTS7, ADGRG1, ADM, ADSS1, ALPK2, AP3B2, AQP5, ARAP1, ARHGEF2, ART3, ATP1B4, ATP2C2, B3GALT2, BATF, BBX, BCAR3, BHLHE40, BICDL1, BMP7, BNIP3,
C8A, C9, CADPS, CAMK2A, CAPN12, CAPN9, CCDC92, CCK, CCNB2, CCNT1, CCR3, CCT4, CD207, CD248, CDA, CDHR1, CFHR1, CHEK2, CHI3L1, CHRNA1, CLDN1, CLU, CMA1, CNGA2, CORIN,
CPEB2, CXCL2, CXCL6, CYP17A1, CYP4F12, DAD1, DDX17, DDX4, DDX54, DHX15, DICER1, DLK1, DNAAF11, DNAJA4, DNAJB13, DSC2, DXO, EFNA1, EGR1, EID1, ELAPOR1, ENO2, ENPEP, ENTPD2, EPHX1,
F8, FANCE, FBP2, FBXO32, FMO3, FOXG1, FOXJ1, FXYD1, FXYD6, FXYD7, FYB1, GALNT3, GAS7, GASK1B, GBE1, GBP4, GHRH, GIMAP1-GIMAP5, GJB1, GJD2, GK, GK2, GPATCH8, GPX3, GREB1,
HCFC1R1, HES7, HIF1A, HIPK1, HOXA2, HPCAL1, HPS1, HSD11B1, HSP90B1, IDO2, IFIH1, IFIT1B, IFIT2, INHBA, KCNE5, KCNJ1, KCNJ11, KCNK1, KCNN3, KDELR3, KIF12, KPTN, KRI1, KRT34, KRTAP15-1,
KRTAP3-3, LHX3, LMAN1, LTK, LY6D, MAF, MAP4, MATN2, MIGA2, MORF4L1, MRPL9, MRPS15, MST1R, MTFMT, MYF5, NAGA, NCF1, NDRG1, NDUFB6, NOVA1, NRTN, NT5E, OLFML3, OMP, OPRL1,
OSCAR, OTC, PALS2, PAX5, PCBD1, PCBP1, PCP4, PDCL2, PDGFC, PDGFRB, PGF, PHYHD1, PINK1, PIP4K2B, PIWIL2, PKP3, PLEKHB1, PLEKHO2, PLGRKT, PLLP, PLTP, PNCK, PRDX6, PRNP, PROM1,
PRSS58, PRTN3, PSD3, PTGER1, PUF60, PYGL, RAB1B, RACGAP1, RAD1, RAI2, RASA4, RASAL2, RBM43, RBPJL, RECQL5, RNF112, RPE65, RPL23, RPL3L, RPL5, RPS17, RSAD2, RSU1, RTCB, RTN1,
SAMD8, SBK1, SCN1B, SCNN1A, SDSL, SELENBP1, SELENOT, SERPINE2, SGK2, SHISA5, SIPA1L2, SLC47A1, SLC4A10, SLC4A5, SLC6A1, SLC6A20, SNX15, SPA17, SPARCL1, SPCS2, SPINK4, SPN, SQLE, ST6GALNAC5, STK40,
SWAP70, TANC1, TANGO2, TBC1D14, TET1, TFAP2B, THAP11, THBS4, TIFA, TMEM140, TMEM181, TMEM33, TMEM50B, TMEM53, TMEM63A, TMOD4, TP53INP1, TRAPPC6A, TSPAN1, TTR, TUBA1A, TWIST2, TXNIP, UBALD2, UQCRC1,
UXS1, VPREB1, WNT1, WNT3, WWC1, YJU2B, YTHDF3, ZDHHC2, ZFAND5, ZFR2, ZIC2, ZNF280C, ZNF688, ZNF773, ZNF821

Gene set: Tcof1_OE_GDS998_154_mouse_neuroblastoma N1E-115 cells
Study: GDS998
Link: http://www.ncbi.nlm.nih.gov/geo/query/acc.cgi?acc=GDS998
